# CRCGN017_MCF10A.TP53.M_24H:A12

Organism: Homo sapiens
Source: Harmonizome dataset Carcinogenome Chemical Perturbation Carcinogenicity Signatures
Set type: small molecule perturbation
Association: gene-small molecule perturbation associations by differential expression of gene following small molecule perturbation
Measurement: gene expression by L1000 assay

2,3',4,4'-tetrachloro-1,1'-biphenyl 11.33 um perturbation at 24 h in MCF10A.TP53.M (Carcinogenome)

Increased expression (14):
- TLR4 (toll like receptor 4)
- RPL39L (ribosomal protein L39 like)
- IDE (insulin degrading enzyme)
- NGRN (neugrin, neurite outgrowth associated)
- FGFR4 (fibroblast growth factor receptor 4)
- ACAA1 (acetyl-CoA acyltransferase 1)
- DNMT1 (DNA methyltransferase 1)
- SATB1 (SATB homeobox 1)
- ACLY (ATP citrate lyase)
- CRKL (CRK like proto-oncogene, adaptor protein)
- RSU1 (Ras suppressor protein 1)
- AGR2 (anterior gradient 2, protein disulphide isomerase family member)
- UBE2D1 (ubiquitin conjugating enzyme E2 D1)
- CD302 (CD302 molecule)

Decreased expression (5):
KRT14 GDF15 HMG20B ACOT9 APOO
